Gene set: CP-690334-01-3906
Species: Homo sapiens
Database: Harmonizome dataset CMAP Signatures of Differentially Expressed Genes for Small Molecules
Set type: small molecule perturbation
Association: gene-small molecule associations by differential expression of gene following small molecule perturbation
Measurement: gene expression by microarray

Increased expression (100):
RPS6KA2 KAT6A ERO1B SERPINI1 IL1B PLA2G3 DGAT1 FAM76A NOVA2 RPS6KA5 PDIA2 ZNF862 LAT2 TESMIN ADARB1 NT5M RGS2 MAP1A MT1E TENT5C FAM234B KLF12 H4C3 PTPRH PPP3R1
H2AC11 CAMK4 GPR137 LSS LOC157562 POU5F1B CLCN6 CERS4 H2BC4 MVD H2BC17 NUP54 HTR4 POLDIP3 RBM14 PCLO LINC00339 RECQL5 ARHGEF6 GP1BB SUN1 H2BC11 PLAGL1 SLC43A3 SERHL2
JUN ASPH H2AC6 RCBTB2 ARG1 CDON EMSY KIT CEP112 ACAN H2AC8 IFI6 SIPA1 H3C10 LMO2 ZCCHC24 DYRK1A HLCS CYLD LPIN1 SPOCK3 IGHM GNAZ STARD8 CD200
SRPK2 TAF1 APLNR MTA2 ING1 SLC66A3 INSIG1 KHDRBS3 H2BC21 SLC12A4 EIF5A PIK3R5 H2BC8 ALOXE3 SPRR1A CA14 CCL22 CYP2D6 CIAO1 TAPBPL MAPRE2 SRSF6 H3C2 NRIP3 DES

Decreased expression (99):
WDR62, MUL1, NPTX1, RAC3, SLC44A1, ITGA3, SLC16A7, ZNF8, CYP26A1, PIGN, ADAM15, SOX12, KAT2A, RAB3A, ZNF480, CDC42EP1, FAM30A, KDM8, MRPL52, TDRD1, DLST, BRINP3, RFXAP, RND1, CCNK,
LYPD1, CA5BP1, KRT86, MUC3A, TOP6BL, STEEP1, GTF3C5, SLC9A2, HIP1, NLRX1, RGS19, NAA15, ZBTB38, SH3TC1, P2RY6, ZNF134, CALML5, BIRC7, GJA1, RPL23AP32, SGCG, KCNN4, IL15RA, GDAP1, SLC35C1,
RASGRP1, SLC6A14, AGPAT3, FUZ, TRAF4, CACNA1H, GTPBP2, TRIM25, CDC73, NFIC, SLC25A22, TNS2, SLIT2, AKAP12, STARD3, C1orf56, ZFP69B, TMC5, ARRB1, TANC2, SPIN1, CLCN5, GTF2I, HELLS, PARG,
MBTPS2, WWC2, GPR157, NPFFR1, ALPK1, EFNA3, SLCO2A1, ASAP1-IT1, RPL13P5, IGSF1, FOXI1, CHML, ARHGEF17, CCDC47, NPM3, MAST3, FAM169A, EPHA4, SLC67A1-AS, IL17RB, PLEKHA2, LRFN4, HDAC11, CEBPA
